Organism: Homo sapiens
Source: Harmonizome dataset LINCS L1000 CMAP Signatures of Differentially Expressed Genes for Small Molecules
Set type: small molecule perturbation
Association: gene-small molecule associations by differential expression of gene following small molecule perturbation
Measurement: gene expression by L1000 assay

Increased expression (35):
- CHORDC1 (cysteine and histidine rich domain containing 1)
- 1060P11.3
- HSPA1A (heat shock protein family A (Hsp70) member 1A)
- HMOX1 (heme oxygenase 1)
- KRT23 (keratin 23)
- TGFBI (transforming growth factor beta induced)
- SEL1L3 (SEL1L family member 3)
- CACYBP (calcyclin binding protein)
- GALNT10 (polypeptide N-acetylgalactosaminyltransferase 10)
- CALR (calreticulin)
- HSPB1 (heat shock protein family B (small) member 1)
- DNAJB4 (DnaJ heat shock protein family (Hsp40) member B4)
- AMIGO2 (adhesion molecule with Ig like domain 2)
- HYOU1 (hypoxia up-regulated 1)
- PLOD2 (procollagen-lysine,2-oxoglutarate 5-dioxygenase 2)
- JMJD6 (jumonji domain containing 6, arginine demethylase and lysine hydroxylase)
- CD24 (CD24 molecule)
- DNAJB1 (DnaJ heat shock protein family (Hsp40) member B1)
- L1CAM (L1 cell adhesion molecule)
- HSPA5 (heat shock protein family A (Hsp70) member 5)
- HSPA8 (heat shock protein family A (Hsp70) member 8)
- DNAJB9 (DnaJ heat shock protein family (Hsp40) member B9)
- SDF2L1 (stromal cell derived factor 2 like 1)
- HSPA4L (heat shock protein family A (Hsp70) member 4 like)
- HSPH1 (heat shock protein family H (Hsp110) member 1)
- KRT7 (keratin 7)
- CAMK2N1 (calcium/calmodulin dependent protein kinase II inhibitor 1)
- CTSZ (cathepsin Z)
- SERPINA3 (serpin family A member 3)
- PLA2G2A (phospholipase A2 group IIA)
- SLC2A10 (solute carrier family 2 member 10)
- DENND2D (DENN domain containing 2D)
- HSPA6 (heat shock protein family A (Hsp70) member 6)
- CKS2 (CDC28 protein kinase regulatory subunit 2)
- DNAJA1 (DnaJ heat shock protein family (Hsp40) member A1)

Decreased expression (18):
ACSL1, ASAP2, COCH, DEPTOR, FABP4, FBLN2, FGFR3, FGG, GUCY1A1, LCP1, MTSS1, PDGFRA, PLPP3, RGS5, SOX11, SULF1, TMEM38B, XIST

Gene list: BRD-A19500257_geldanamycin_LNCAP_3_h_0.12_um
